A549 IOX2 100NM 24H
Homo sapiens, Enrichr library Sciplex Drug Perturbation Signatures 2025

Set type: genes differentially expressed after treatment with a drug or compound
Resource: https://jaspar.elixir.no/

Up-regulated or higher (499):
ABCF2, ABHD2, ABLIM1, ACBD6, ACLY, ACOD1, ACSS2, ACTN4, ADRM1, AFG2A, AFTPH, AGPS, AGR2, AHNAK2, AIFM1, AK1, AKR1B1, AKR1B10, AKR1C1, ALDH1A1, ALDH3A1, ALPK1, AMIGO2, ANKRD40, ANXA1,
ANXA2, ANXA4, APRT, APTX, ARHGAP11B, ARHGAP35, ARHGDIA, ARHGEF10L, ARID2, ARPC3, ASAH1, ASAP2, ASCC3, ASF1B, ASL, ASPH, ATE1, ATG4B, ATL3, ATP5F1B, ATP5MC1, ATP5MJ, ATXN2, B4GALT5, BAZ2B,
BBX, BCR, BDP1, BLCAP, BMP6, BOLA3, BSG, BTBD2, BZW1, CAAP1, CABIN1, CALD1, CALM1, CALR, CAMK1D, CAPNS1, CASTOR2, CBX5, CCDC142, CCDC80, CCM2, CCND3, CCNI, CCT3, CD81,
CDC25C, CDC37, CDC42EP4, CDK4, CEMIP, CEMIP2, CEP126, CEP128, CEP170, CEP89, CFDP1, CGGBP1, CHCHD2, CHCHD3, CHD6, CHD9, CHST11, CIZ1, CLEC16A, CLIC4, CLSTN1, CLTA, CNTN1, COL5A2, COMMD3,
CORO2A, CSGALNACT1, CUL3, CYTH1, DDHD1, DENND5A, DENND5B, DEPDC1B, DGKH, DHCR24, DHCR7, DIAPH1, DIPK1A, DNAJA1, DNAJB6, DNASE2, DNM1L, DNM2, DOCK1, DPY19L1, DSCAM, DSG2, DSPP, DTL, DYNC1H1,
DYNC1LI1, EEA1, EEF2, EFNA5, EHMT2, EIF1, EIF4A1, EIF4B, EIF4E, EIF5AL1, EMC10, ENO1, EP400, EPB41L4A, EPN2, EPS15, ERLEC1, ERN1, EXO1, EXT1, FADS2, FAF2, FAM13B, FAM20C, FANCL,
FGFR4, FLNA, FOXK1, FRMD8, FRS2, FTL, FUCA2, FXR1, FYCO1, GADD45GIP1, GAPDH, GCFC2, GCNT3, GFOD1, GGT1, GLE1, GLG1, GLIS3, GMDS, GNPDA1, GPX2, GRIPAP1, H1-10, H3-3B, HACD2,
HDAC8, HEATR5B, HECTD1, HECW1, HGD, HMGCS1, HMOX1, HNRNPU, HPCAL1, HSF1, HSP90AB1, HSP90B1, HSPBP1, IDH1, IGBP1, IGF1R, IKBIP, ILRUN, INTS1, INTS10, IPO9, IST1, ITGA6, ITGB1, ITSN2,
JAK2, KCTD20, KDELR2, KIF18B, KIF1B, KIF20B, KIF2A, KIF5B, KLHL23, KNTC1, KRT18, KRT8, KRT81, LASP1, LBR, LDLR, LIN52, LIN7A, LMNB1, LPIN1, LRRC8A, M6PR, MAGI3, MAP1B, MAP4K5,
MAP7, MAPK8IP3, MAPK9, MASTL, MAVS, MBD4, MBNL1, MBOAT7, MBTD1, MCMBP, MED13L, MEGF9, MFGE8, MGME1, MIER3, MINK1, MLLT3, MORC4, MPHOSPH8, MPRIP, MPZ, MSH2, MSH3, MTHFD1, MUSK,
NAA25, NACA, NAGLU, NALF1, NAPB, NBDY, NCAPD2, NCAPG2, NEB, NEDD4L, NHSL1, NINL, NIPSNAP1, NKTR, NME1, NONO, NOTCH3, NPTN, NQO1, NQO2, NR2F2, NRDC, NRP1, NT5C3A, NTRK3,
NUB1, NUCB1, NUP107, OPN3, P3H4, PACSIN2, PANK2, PARD6B, PARN, PAXIP1, PCDH9, PCGF6, PDCD6IP, PDE3A, PDE4B, PDE7A, PDE7B, PDLIM5, PDS5A, PDSS2, PDZD8, PEAK1, PECR, PFN1, PGAP1,
PGK1, PHACTR4, PHF12, PHGDH, PI4KB, PIKFYVE, PITPNC1, PKM, PLD3, PLEC, PLEKHH2, PLSCR1, POLA1, POLK, POLR2A, PPIB, PPIL4, PPP1R12A, PPP2R5E, PPP3CA, PPP6R3, PRDX1, PRKDC, PRPF8, PRPSAP2,
PRSS3, PSMD8, PTDSS2, PTGES2, PTMS, PTPN4, PTPRD, PTRH2, PUM3, PUS7, PYGB, RAB33B, RALGPS2, RALY, RBL1, REEP4, RFX3, RFX7, RLF, RMND5A, RNF121, RPL10A, RPL14, RPL18, RPL27A,
RPL28, RPL30, RPL36, RPL37A, RPL38, RPL4, RPL7A, RPL7L1, RPL8, RPLP0, RPLP1, RPLP2, RPS15, RPS27A, RPS29, RPS3, RPSA, RRBP1, RRM1, RSPO3, RTN3, RXYLT1, S100A11, S100A4, S100PBP,
SAE1, SAP130, SCAMP3, SCD, SCFD2, SDHA, SEC23IP, SEC31A, SELENOI, SENP2, SERINC1, SF3A2, SF3A3, SF3B2, SF3B3, SFTPA2, SIGMAR1, SLC35B4, SLC35D4, SLC38A6, SLC39A10, SLC3A2, SLC67A1, SLC7A11, SLC9A8,
SLF1, SLFN13, SMG1, SMIM44, SMURF1, SMURF2, SMYD3, SNRPB, SNX24, SOS1, SOS2, SRGAP2, SRGN, SRP72, SSR1, SSR2, SSR4, ST6GAL2, STOM, STX2, SUPT4H1, SUPT6H, SWAP70, SYNGAP1, SYNGR2,
TAOK3, TBC1D32, TCF7L2, TDP2, TEAD2, TFDP2, TGFBR2, TKT, TM9SF2, TMEM131, TMEM164, TMEM87B, TMSB10, TNFRSF1A, TNPO3, TOB1, TOP2A, TOR1AIP2, TPI1, TRAM2, TRERF1, TRIM33, TRIP11, TRIP12, TRMT112,
TRRAP, TSC22D2, TSPAN14, TSR1, TSTD1, TTC27, TUBA1B, TVP23B, TYW1, TYW1B, UBA1, UBAP1, UBB, UBE2H, UBE2Q1, UBE2Q2, UBE2R2, UBL4A, UBR1, UCP2, UGDH, ULK4, UNC13B, USP12, UXT,
VARS1, VCL, VDAC2, VGLL4, VIM, VKORC1L1, VPS72, WAC, WASHC4, WDFY2, WDR20, WIPF2, WWP1, XRCC6, YIF1B, YIPF6, YME1L1, ZFP30, ZNF367, ZNF507, ZNF609, ZNF704, ZNF875, ZNRF3

Down-regulated or lower (500):
LTBP1, PKD1L2, LMNA, FAM107B, NFIA, GOLPH3, CACNA2D1, TTC3, RAB7A, PTPN14, INPP4B, JADE1, UBASH3B, TFCP2, IARS1, RAB3GAP2, RBFOX3, AP1G1, RBPMS, EGLN1, ZBTB20, BPTF, LPP, NBEA, COG5,
EHBP1, TACC2, IMMP2L, ANTXR1, FA2H, EML4, ARHGAP26, TGFB2, EWSR1, ANKRD11, PRICKLE2, ECPAS, AVPI1, CPSF7, AGFG1, SHANK2, WDFY3, KDM5B, SIPA1L3, PPP2R5C, TTC28, SPPL3, HIP1, NCKAP5, SLA2,
FILIP1, PICALM, GFPT1, ADNP, LGALS12, TPM4, VEZT, GPCPD1, WWOX, ARID1B, MICAL3, TRPM7, ZCCHC7, OPHN1, SLC30A6, PELI2, FOXP1, STRN, RAD51B, EEF1D, RAP1GAP2, NUP133, FBXL2, PTP4A1, TENM3,
MCM8, ANKRD44, FNBP4, MPHOSPH9, TRIO, AUTS2, TGIF1, SLC2A13, ARHGEF3, PLCB1, NIBAN2, SIL1, DYRK1A, ARID4B, FRAS1, YY1, SRBD1, CLINT1, SNRNP200, LRMDA, RBMS1, GPHN, SPPL2A, RHPN2, CEACAM6,
RAB15, USP47, MYO1D, VAC14, PPP1R13B, SRSF4, VIRMA, TP53, MTDH, XPO1, VMP1, ARHGAP24, MACO1, UNK, ATP1B1, SLC38A1, PAWR, DDX6, BTBD7, DNAAF9, TUT4, TAF4, RNF149, CACNA1D, TECPR2,
RBM47, GCNT2, RNF115, QSER1, ITGB5, PIAS1, EIF4G3, SOX4, METAP2, NOSTRIN, BCAR3, TP53I3, SMAD2, VCAN, UBA2, NOL11, SRPK2, SREBF1, EMP2, RAPGEF1, BMPR1B, FOSL1, PRAG1, LPGAT1, RIC8B,
ADGRE5, KCNT2, CDYL, ANP32B, XIAP, MAST4, PTPRA, DST, DAPK1, APP, KRT7, ATRN, IQGAP2, PSD3, PM20D1, COL4A5, SINHCAF, TNRC18, DDX52, RNF213, CDK12, TFAP2A, RPTOR, ETV5, ITFG2,
CSNK1G3, TUBD1, CNTNAP3B, EXOC7, CPLANE1, PAPPA, HNRNPC, JMJD1C, PACS1, EXOC6, PHLPP1, SRGAP1, SLC25A21, DENND1A, CDR2, KIF13A, GALNT10, SOCS6, ABCC4, UTRN, SMC6, SCMH1, GPATCH8, COMMD1, FBXL18,
SLC38A2, ADAR, KANK1, ABHD18, OPA3, ARHGEF2, PER2, SSH1, PRPF40A, MACROD2, USP34, CFH, CEP83, ASXL1, CANX, LITAF, ARID1A, TANC2, RBM25, USP53, PCED1B, FHIT, RBBP4, NTN4, ENSA,
BASP1, OSBPL10, TFPI2, NFIB, MED13, G3BP1, LDHB, R3HDM1, TCP11L1, LANCL1, NBEAL1, PSMF1, PHIP, SYNRG, UBE2K, RAD23A, PCDHB16, MYO5C, GPRC5A, SMCHD1, SH3D19, SQSTM1, TRAF3, HP1BP3, PROCR,
TP63, UBXN7, PAPSS2, SLC19A2, SEZ6L2, IGF2BP3, ZSWIM6, DOCK4, FNDC3A, AGO3, FN1, SLC4A7, TSC22D1, AKT3, XRCC4, MORF4L1, DHX29, SPAG7, DCTN4, MYO9A, HERC4, SNX17, ZNF148, MKLN1, MCU,
THRB, AKAP10, FGB, PTCD3, IQGAP1, TEAD1, UBAP2, ABL2, STX8, RPS27L, THSD7A, LMNB2, TMEM51, RTN4, ABCA3, AGAP1, USP36, NLN, MLLT6, CCAR1, CARMIL1, PCSK5, AFF4, MTCL2, FBXL4,
BICD1, RPAP2, SLC35F3, TJP1, TBC1D15, SLC25A13, UBE3C, RNF38, RPS2, CYSTM1, KDELR1, SPG11, HNRNPM, PRKCA, SRSF11, CCDC57, VSIG10, EZR, ATXN7L1, FOXK2, ABCC1, WBP4, GTF2IRD1, EPC2, VPS45,
RAI14, ARL15, TXNDC11, LDHA, CTNNA1, PTGR1, NPLOC4, PHF21A, CSE1L, NFX1, CUX1, ZC3H18, DCBLD2, SAMD1, RNF43, NF1, RPS19, GRAMD1B, KLHL42, MUC5B, CAPZB, HSP90AA1, CTBP2, FOSB, SBF2,
PSMB7, KMT2A, MAP4K3, UGGT1, CSNK2A2, SNX5, PIK3C2B, MAP3K20, SND1, DGKD, TRMU, STYXL1, TWIST2, DIDO1, YIPF4, LARP4B, BRAF, FBXW8, PLOD1, MTHFD1L, SH3KBP1, DNAJB14, FSTL4, ABCC3, VPS35L,
PLD5, ATAD2B, SRRM2, FCGBP, DDX46, LRIF1, CMIP, TBC1D8, PDE8A, REV3L, HIPK2, HECTD4, IGF2BP2, SYMPK, VRK3, NCOA2, IRS2, BAZ1B, DOCK5, NRAS, CREBBP, GNB1, THRAP3, KIAA0319, TGOLN2,
PRR12, DHX34, THSD4, CP, MAPK1IP1L, PUM1, WWP2, SLC19A1, PON2, TMEM65, METTL16, LRBA, KDM3B, FANCC, NBAS, ACTG1, KAT6A, EVI5, NRG1, SNX6, FANCD2, AXL, DAG1, HKDC1, USP15,
KPNA4, ALCAM, ARIH1, ABCC2, TNS3, COPB1, SEPTIN9, BABAM2, IPO11, TPR, SYT1, MKI67, THOC2, FBXO17, FAF1, SEPTIN6, NUCKS1, PHYKPL, CDKAL1, BRWD3, MAP3K14, RORA, LEO1, MLPH, MTCL1,
CAMK2D, RIOK3, KIAA1328, BTRC, AAGAB, CBFA2T2, VPS41, TASOR2, SH3PXD2A, KIAA1549, ARHGAP5, PDIA6, ESYT2, SHTN1, CADM1, ZFHX3, SEL1L, TADA2A, STK32B, FBXO11, CDK7, PKP4, DSTN, OSBPL8, WWTR1,
RREB1, PHLPP2, SMAD3, YWHAE, MUC5AC, DCAF1, NVL, NFE2L2, HDLBP, CA12, AKAP13, SPNS1, SULF2, COPE, NHP2, CYB5B, RPS27, BAIAP2L1, YLPM1, SMARCC1, MAML3, PARG, HSPA9, ETF1, NFAT5
